Organism: Homo sapiens
Source: Enrichr library LINCS L1000 Chem Pert
Set type: genes differentially expressed after treatment with a drug or compound
Resource: https://clue.io/

Up-regulated or higher (78):
- ISG20 (interferon stimulated exonuclease gene 20)
- PID1 (phosphotyrosine interaction domain containing 1)
- RASGRP1 (RAS guanyl releasing protein 1)
- GADD45A (growth arrest and DNA damage inducible alpha)
- FILIP1L (filamin A interacting protein 1 like)
- IER5 (immediate early response 5)
- RPS4Y1 (ribosomal protein S4 Y-linked 1)
- BTG3 (BTG anti-proliferation factor 3)
- RELB (RELB proto-oncogene, NF-kB subunit)
- MMP12 (matrix metallopeptidase 12)
- PSMB9 (proteasome 20S subunit beta 9)
- HDAC9 (histone deacetylase 9)
- QPCT (glutaminyl-peptide cyclotransferase)
- PPP1R3C (protein phosphatase 1 regulatory subunit 3C)
- PSMB8 (proteasome 20S subunit beta 8)
- CHPT1 (choline phosphotransferase 1)
- SLC2A6 (solute carrier family 2 member 6)
- TNFAIP2 (TNF alpha induced protein 2)
- HERC5 (HECT and RLD domain containing E3 ubiquitin protein ligase 5)
- TNFAIP3 (TNF alpha induced protein 3)
- IKBKE (inhibitor of nuclear factor kappa B kinase subunit epsilon)
- BIRC3 (baculoviral IAP repeat containing 3)
- CAPN1 (calpain 1)
- CD47 (CD47 molecule)
- SERPINE2 (serpin family E member 2)
- HLA-DQA1 (major histocompatibility complex, class II, DQ alpha 1)
- FABP7 (fatty acid binding protein 7)
- CXCL10 (C-X-C motif chemokine ligand 10)
- DDX3Y (DEAD-box helicase 3 Y-linked)
- RTP4 (receptor transporter protein 4)
- JAG1 (jagged canonical Notch ligand 1)
- COL5A2 (collagen type V alpha 2 chain)
- CCL20 (C-C motif chemokine ligand 20)
- CDKN1A (cyclin dependent kinase inhibitor 1A)
- LCN2 (lipocalin 2)
- SLC1A4 (solute carrier family 1 member 4)
- GBP1 (guanylate binding protein 1)
- PARP12 (poly(ADP-ribose) polymerase family member 12)
- TAP1 (transporter 1, ATP binding cassette subfamily B member)
- SOD2 (superoxide dismutase 2)
- IRF1 (interferon regulatory factor 1)
- CEBPD (CCAAT enhancer binding protein delta)
- GCH1 (GTP cyclohydrolase 1)
- CLU (clusterin)
- VCAM1 (vascular cell adhesion molecule 1)
- SDC4 (syndecan 4)
- VIM (vimentin)
- LGR5 (leucine rich repeat containing G protein-coupled receptor 5)
- DHRS2 (dehydrogenase/reductase 2)
- HPGD (15-hydroxyprostaglandin dehydrogenase)
- IL15RA (interleukin 15 receptor subunit alpha)
- GBP2 (guanylate binding protein 2)
- CXCL1 (C-X-C motif chemokine ligand 1)
- ICAM1 (intercellular adhesion molecule 1)
- IFIH1 (interferon induced with helicase C domain 1)
- IL32 (interleukin 32)
- CXCL8 (C-X-C motif chemokine ligand 8)
- PLK2 (polo like kinase 2)
- EDN1 (endothelin 1)
- CCL2 (C-C motif chemokine ligand 2)
- S100A7 (S100 calcium binding protein A7)
- CCL8 (C-C motif chemokine ligand 8)
- SLC5A6 (solute carrier family 5 member 6)
- KRT5 (keratin 5)
- SFN (stratifin)
- ATP1B1 (ATPase Na+/K+ transporting subunit beta 1)
- EIF1AY (eukaryotic translation initiation factor 1A Y-linked)
- GULP1 (GULP PTB domain containing engulfment adaptor 1)
- ADAMDEC1 (ADAM like decysin 1)
- TNIP1 (TNFAIP3 interacting protein 1)
- HLA-F (major histocompatibility complex, class I, F)
- AMIGO2 (adhesion molecule with Ig like domain 2)
- CCL5 (C-C motif chemokine ligand 5)
- LMO4 (LIM domain only 4)
- COL11A1 (collagen type XI alpha 1 chain)
- MYOF (myoferlin)
- ATF3 (activating transcription factor 3)
- NFKBIA (NFKB inhibitor alpha)

Down-regulated or lower (49):
- AZGP1 (alpha-2-glycoprotein 1, zinc-binding)
- ARG2 (arginase 2)
- DBN1 (drebrin 1)
- SELENOP (selenoprotein P)
- PRKCD (protein kinase C delta)
- GALNT7 (polypeptide N-acetylgalactosaminyltransferase 7)
- SPDEF (SAM pointed domain containing ETS transcription factor)
- PSPH (phosphoserine phosphatase)
- PLK1 (polo like kinase 1)
- TFF1 (trefoil factor 1)
- EPCAM (epithelial cell adhesion molecule)
- ABCC5 (ATP binding cassette subfamily C member 5)
- TSC22D3 (TSC22 domain family member 3)
- PBX1 (PBX homeobox 1)
- XBP1 (X-box binding protein 1)
- TWF1 (twinfilin actin binding protein 1)
- TSPAN13 (tetraspanin 13)
- PEG10 (paternally expressed 10)
- CACNA2D2 (calcium voltage-gated channel auxiliary subunit alpha2delta 2)
- ID1 (inhibitor of DNA binding 1)
- TRPS1 (transcriptional repressor GATA binding 1)
- SOX11 (SRY-box transcription factor 11)
- GPX3 (glutathione peroxidase 3)
- LPL (lipoprotein lipase)
- CRABP2 (cellular retinoic acid binding protein 2)
- PDLIM5 (PDZ and LIM domain 5)
- TGFB3 (transforming growth factor beta 3)
- AUTS2 (activator of transcription and developmental regulator AUTS2)
- ENPP2 (ectonucleotide pyrophosphatase/phosphodiesterase 2)
- STEAP1 (STEAP family member 1)
- TMSB15A (thymosin beta 15A)
- AKR1C3 (aldo-keto reductase family 1 member C3)
- FABP4 (fatty acid binding protein 4)
- TWIST1 (twist family bHLH transcription factor 1)
- SLC25A46 (solute carrier family 25 member 46)
- PRSS8 (serine protease 8)
- SELENBP1 (selenium binding protein 1)
- XIST (X inactive specific transcript)
- HSPA1A (heat shock protein family A (Hsp70) member 1A)
- MAPKAPK3 (MAPK activated protein kinase 3)
- SLC39A6 (solute carrier family 39 member 6)
- CRISP3 (cysteine rich secretory protein 3)
- IGFBP6 (insulin like growth factor binding protein 6)
- MFAP2 (microfibril associated protein 2)
- HBB (hemoglobin subunit beta)
- SPOCK1 (SPARC (osteonectin), cwcv and kazal like domains proteoglycan 1)
- TIMP3 (TIMP metallopeptidase inhibitor 3)
- GRB7 (growth factor receptor bound protein 7)
- MAGED2 (MAGE family member D2)

Gene list: LJP005 SKBR3 24H-mitoxantrone-0.12
